Set: CPC017 MCF7 6H-ag 494-10.0
Species: Homo sapiens
Database: Enrichr library LINCS L1000 Chem Pert
Set type: genes differentially expressed after treatment with a drug or compound
Resource: https://clue.io/

Up-regulated or higher (24):
- IFT122 (intraflagellar transport 122)
- MTMR7 (myotubularin related protein 7)
- CELSR3 (cadherin EGF LAG seven-pass G-type receptor 3)
- DCAF11 (DDB1 and CUL4 associated factor 11)
- NRIP3 (nuclear receptor interacting protein 3)
- CYLD (CYLD lysine 63 deubiquitinase)
- NOX4 (NADPH oxidase 4)
- NBR1 (NBR1 autophagy cargo receptor)
- MEIS3P1 (Meis homeobox 3 pseudogene 1)
- NCR3 (natural cytotoxicity triggering receptor 3)
- AAK1 (AP2 associated kinase 1)
- ANGPT2 (angiopoietin 2)
- CYP4A11 (cytochrome P450 family 4 subfamily A member 11)
- CALU (calumenin)
- GMFB (glia maturation factor beta)
- BFSP1 (beaded filament structural protein 1)
- CDK10 (cyclin dependent kinase 10)
- ECEL1 (endothelin converting enzyme like 1)
- CBX3 (chromobox 3)
- CTBP2 (C-terminal binding protein 2)
- MAP2K2 (mitogen-activated protein kinase kinase 2)
- PTK2B (protein tyrosine kinase 2 beta)
- ARHGAP11A (Rho GTPase activating protein 11A)
- ISYNA1 (inositol-3-phosphate synthase 1)

Down-regulated or lower (14):
- RAB11FIP2 (RAB11 family interacting protein 2)
- CA14 (carbonic anhydrase 14)
- DR1 (down-regulator of transcription 1)
- CDK16 (cyclin dependent kinase 16)
- BCL6 (BCL6 transcription repressor)
- KLK13 (kallikrein related peptidase 13)
- NPRL3 (NPR3 like, GATOR1 complex subunit)
- CCHCR1 (coiled-coil alpha-helical rod protein 1)
- ANK2 (ankyrin 2)
- ADM (adrenomedullin)
- ATXN7L1 (ataxin 7 like 1)
- CD164 (CD164 molecule)
- CENPM (centromere protein M)
- FBLN2 (fibulin 2)
